Organism: Mus musculus
Source: Enrichr library Gene Perturbations from GEO
Set type: genes differentially expressed after knockdown, knockout, mutation or overexpression of the named gene
Resource: http://www.ncbi.nlm.nih.gov/geo/

Up-regulated or higher (230):
Cxcr3, Gm10268, Tnip1, Mndal, Rps5, Hmgb3, Arhgef1, 2510039O18Rik, Rps27a, Ppia, Rplp1, Stat1, Ikzf2, Cd48, Actb, Selplg, S100a8, Rps23, S100a10, Rpl38, Eif4a2, Mid1, Ighg1, 9630010G10Rik, Rps6-ps4,
Igtp, Iglv1, Srgn, Rps26, Rpl19, BC035044, LOC100503297, Rsrp1, Eef1a1, Mpeg1, Ywhae, Ero1a, AW112010, Fth1, Rpl7, Cdca8, Erh, Ifitm2, Psmd14, B2m, Prg2, Iigp1, Rpl28, Mcpt8, H2bc13,
Anxa1, Ear12, Gm19816, Hba-a2, Srsf2, Coxfa4, Gm16374, Rpl37rt, BC023969, Atp5mc3, Sec61g, Ncf4, Fyb1, Ccl9, Alox5ap, Ms4a6c, Hbb-b1, Rplp0, Rrm1, Gbp2, Ptma, Iglc3, Lgals3, Cap1, Gbp7,
Laptm4a, Pfn1, A130064L14RIK, Gatm, Xlr4c, Rpl26, Hnrnpa2b1, Ubb-ps, Khdrbs1, Lyz1, Lgals1, Rpl14-ps1, Rpl3, H2-K1, GM2397, Gapdh, Ms4a3, Psmb9, Fam98b, Cd3e, Xaf1, Cdk5rap1, Iglc2, Prtn3, Gm5805,
Ctsg, Lilrb4a, AI504432, Ighm, Ifi27l2a, Trim12c, Rpl27a, Inpp5b, Rps17, Tapbp, Psap, Csf1r, Scpep1, AI451458, Calr, Igh-VJ558, Rpl17-ps9, Rps14, Prr13, Tmed2, H4c3, Lyz2, Cxcr4, Ifi27, Ighg,
Pcna, Rrm2, Rpl12, Rpl39, Rpl23, Lrp10, Ptgr3, Ptges3, G3bp1, Macroh2a1, S100a4, Gbp8, Rps2, Gpx1, Tceal9, Irf8, Plac8, 5830469G19Rik, Clk4, Arhgdib, Smim48, H2ac23, Septin9, Nsg2, Tpt1,
Elane, S100a9, Slpi, Dtx1, 8030497I03Rik, Fau, Jchain, Fxyd5, Cyb5a, Irgm2, Gm11847, F13a1, Rpl13, Birc5, Ltb, H3f3b, Slc28a2, Rpl4, Igkc, Sulf2, Ivns1abp, Rpl7a, Igkv8-30, Igkv12-46, H2-D1,
Txndc17, Hmgb1, Serpina3g, Gm5643, Vim, Hnrnph1, Psme2, Tyrobp, Rps28, Itgal, Acap1, Rpl17-ps10, Ifitm3, Fus, Tmsb10, Supt16, A130071D04Rik, Gm2710, Anxa6, Tmem176b, E330020D12Rik, Ca2, Itgb2, Gm3373, Rpl23a,
Gm2897, Mpo, Trim30a, Sh3bgrl3, Gm8225, Kxd1, Rpl18a, Eif5a, Igkv6-23, Actr2, BC094435, LOC381765, Gng10, Gbp10, Rps12, Lat, Cd52, Cldn13, U2af1, Erdr1x, Rpl37a, Rps29, Dek, Ca1, Adcy7,
Ahsp, Cpa3, Ly6a, Chmp4b, Cox5a

Down-regulated or lower (370):
Gm6788, Nop56, Mtm1, Cct4, 2410004B18Rik, Trgv3, Wdr82, Gars1, Pcbp2, Crlf3, Tmem71, Park7, Jpt1, Eif3i, Ubc, Hnrnpf, Ly6e, Uqcrc2, Ndufb5, Calm2, Tprg1l, Tcf7, Myc, Clns1a, Ddx3x,
Mcm2, Uqcrh, Lsm4, Ms4a4b, Myl6, Rpl21, Ppp1cc, Gm9790, Mki67, Prpf19, Exosc9, Ms4a1, Retreg1, Prmt5, Btf3, Efhd2, Atp6v1d, Nhp2, H2-T23, Smim15, Prpf8, Srsf7, Eftud2, Rbm3, Tcp11l2,
Mcts1, Xist, Klf1, Zfp979, Pdk1, E430024C06RIK, Tex10, Cox6a1, AY036118, Chtf8, Cfdp1, Cct5, Ptprcap, Hmgn2-ps1, Actr3, Txndc12, Eif3b, Nherf1, Snhg8, Rras2, Arl6ip5, D5Ertd255e, Impdh2, Fcmr, Mdh2,
Rpl8, Chaserr, Akr1b1, Itga6, Hsph1, Selenop, Snrpe, Uchl3, Hspa5, Hsp90ab1, Ndufv1, Tmem50a, Ifi209, Tomm20, Sun2, Rpl22l1, Eef1b2, Cdc42, Pde3b, Mdh1, Jun, Rps24, Ddx39a, Ywhaz, Prpsap1,
Naca, Ldha, Dusp2, Rabac1, Cd3g, Ciao1, Slfn2, Pdcd5, Trmt112, Dnajb1, Cd69, 3930401B19Rik, Pabpc1, Gm8203, Gpbp1, Dctn6, Mybbp1a, Ccnl1, Ythdc1, Eif3j1, Psma6, Tpr, Rps9, Cstf2t, Snrpf,
Akr1c12, Coro1a, Eif3c, Coa5, Chordc1, Sumo2, A130040M12Rik, Mrpl30, Psmb6, 1200015M12Rik, Hypk, Psmb3, Calm1, Eef1d, Rtraf, Dusp1, Taf10, Nt5c, B230214O09Rik, Srm, Mat2a, P2ry10, Dapl1, Zfp36, Cks2,
Eif4a1, Cdipt, Arl6ip1, Arpc3, Emg1, Polr1c, Noazfp, Rpl14, Cdc42se2, Uqcrfs1, Nme2, Tnfaip3, Atp1b3, Uba2, Selenow, Rps3a1, Gpx4, Stk17b, Btg1, Psma2, Gm12508, Cct7, Gnl3, Tpi1, Lbr,
Cct3, LOC100504949, Vdac3, Phgdh, Gimap4, Prmt1, Prdx1, St8sia6, Arf6, Ahcy, Lcp1, Cct6a, Il7r, Eif3f, Septin7, Hmgb2, Eef1e1, Mthfd1, Suclg2, Rpl17, Utp3, Dad1, Txnip, Tmem87a, Llph,
2700079J08Rik, GM19558, Eif3d, Usp39, Cox7a2l, Taf9-ps, Saraf, Junb, Arhgap15, Ppp1ca, Ddx5, Kcnn4, Gm10269, Phb2, GM3601, Msn, Sumo1, Cnbp, Hint1, Npm1, Ngdn, Klhl9, Pnrc1, Dut, Nsfl1c,
Hspa8, Rad21, Gm3150, H2-Q7, Il2rg, Rbmxl1, Tomm5, Dynll1, Emc6, Rpl15, Rsl1d1, Eif1, D17H6S56E-5, Nudc, Hmgn1, Rpl35a, LOC100503721, Pcbp1, Cd53, Fos, Gm13363, Rpgrip1, Gm5526, LOC100504120, Tmem14c,
Rab5a, Tubb5, Amd1, Ccm2, Ubac1, Prps1l3, Mcl1, Atp5f1d, Trim28, Nsun2, Ifi47, Uqcrb, Sqstm1, Tomm6, Ndufb11, Ermap, Itm2a, Rps3, Gimap6, Tex30, Gtpbp4, Gm4076, Rp9, Eif3k, Psmc3,
Eif5, Rps27rt, Dhx15, Srp14, Rpl36al, Nop10, Igfbp4, Mrpl12, Ccr7, Eif3g, Cacybp, Snrpb, Rpl22, Lef1, Cytip, Gimap9, Cox4i1, Tmem64, Rps20, Klhl6, Ppp1cb, Gm10709, Ndufa3, Pbdc1, Jak1,
Skp1, Tmem230, Scand1, Thy1, Odc1, Ppdpf, Rps7, Ppp2r1a, Gm12191, Polr2g, Eef2, Grpel1, Pdcd10, Rps18, Laptm5, Cd2, Lyar, Nop53, Psmb4, Nucleolin, Mrps24, Smc4, Cct2, Tgtp1, Ier2,
Pebp1, Npc2, Rps21, C1qtnf12, F2r, Ctss, Nfkbia, Snx5, Qdpr, Sell, C1qbp, Eif3e, Nae1, Ly6c1, Cyc1, Cd3d, Fkbp3, Rps19, 5830453J16Rik, Rpl27, Rpl35, Bud31, Kbtbd11, Sf3b6, Ndufa12,
Ifi213, Rap1b, Ppp1r15a, Egr1, Myl12a, Dnaja1, Cox6b1, Actn1, Atp5f1b, Paics, Rps13, Mbnl1, Cpne1, Pnp, Slc25a3, Myh10, Capza1, Polr2k, LOC100045848, Klrd1

Gene set: Cdk5rap1 OE mouse GSE46600 sample 255
Study: GSE46600
